Gh Steatosis Sex-Dependent Igf1-Independent GSE154217 1
Mus musculus, Enrichr library RNAseq Automatic GEO Signatures Mouse

Study: GSE154217
Set type: genes differentially expressed between conditions of a GEO RNA-seq study

Up-regulated or higher (250):
Serpina1d, Tcn2, Eepd1, NAT6, Hgfac, Lsr, Igfals, Cyfip2, Papss2, Disp2, Eci3, Slc22a26, Plg, Irf3, Cdk5rap2, Fdft1, Rasal3, Avpr1a, Fmo2, Uba7, Cyp17a1, Phlda1, F7, Igtp, Agtr1a,
Tcirg1, Prodh2, Ecm1, Slc38a3, Irs2, Sp140, Cdkn1c, Maob, Zfp395, Cyp2d22, Rbm47, Dazap1, Tmem86b, Tecr, Shroom1, Nr1d1, Slc27a1, Atp6v0d2, Pipox, Nipal1, Gpld1, Ubc, Pbxip1, Hpd, Acss2,
St3gal6, Thrap3, Dbp, Dsg2, Trmt1, Vtn, Lrfn4, Ifnar2, Cenpm, Slc39a4, Sdc2, Cbs, Npr2, Cdhr5, Tm6sf2, Grb7, Ugt1a5, Hrg, Igha, Zfp316, Slc3a2, Smyd5, Rnf167, Scpep1, Por,
Myo15b, Stk11, Cyp2c38, Itih2, Smoc1, Per2, Ngef, Ankzf1, Cyp2c23, Pigr, Slc6a12, Adh1, Eif5b, Cbx7, Sf1, H2-Q4, Tox, H2-Q6, Vldlr, Ptms, Fmo4, Wdr46, Fbrs, Os9, Cyp2a4,
Fgfr3, Fasn, Sult1a1, Kmt2e, Cnppd1, Acbd6, Tns2, Ezr, Fmo1, Lhpp, Sorbs3, Klf1, Dapk1, Mthfd1, Aldh1l1, Cyp4a10, Snrpa, Ces1c, Shmt1, Dpys, Pheta1, Naprt, Ceacam1, Lpp, Dgka,
Sall1, C3, Akr1b7, Apol9b, Itih1, Tfr2, Lipc, Tbc1d17, U2af2, Cyp4f15, Fgfr4, Ggt6, Otud5, Lcat, Evc2, Prlr, Sap130, Nosip, Cyp2d26, Fbrsl1, Agxt, Ppp2r3d, Nfib, Gnb2, Cda,
Fn1, Grid1, Pdzk1, Fetub, Pnrc1, Trim24, Tmem131l, Glb1, Foxp1, Aspdh, Clcn2, Dennd1a, Nfia, Safb2, Fbxo21, Serpinf1, Leng1, Ybx3, Foxa2, Ier2, Tcof1, Emp2, Ssbp3, Slc16a5, Pltp,
Faah, Mid1ip1, Uroc1, Cyp2c40, Srebf1, Slc10a1, Acot3, Slc29a1, Man2b2, Got1, Naga, Hnrnpu, Acsm1, Enpp1, Zfp647, Agt, Selenbp1, Habp2, Dhcr7, Amigo2, Ahsg, Akap8l, Proc, Phka2, Scrn2,
Dhrs3, Prom1, Serpinb1a, Fah, Serpina6, Nlrp6, Atp13a1, Ebp, Med12, Acy1, Xab2, GM9747, Tiam1, Ptp4a3, Bag6, Ino80b, Afmid, Tapbp, Camk1d, Tmem94, Aldh2, Mug3-ps, Cep95, Zfpl1, Gga2,
Asgr2, Cyp2a22, Klhl26, Osbp2, Dclk3, Ucp2, Anxa6, Abcg5, Tmem98, Slco2a1, Adss1, Cwf19l1, Cyp4a14, Btd, Npc1, Abcc6, Dhrs7l, Tent5a, Afm, Zfp385b, Mst1, Mbl2, Gm26992, Erbb3, Cyp1a2

Down-regulated or lower (250):
Sec22b, Triap1, Atg12, Pole4, Spcs3, Psmd8, Ufm1, Serpina7, Psmd14, Adgrv1, Dcun1d5, Kpna4, Saa1, Vps36, Zfp1003, L2hgdh, Mphosph10, Hspa4l, Fbxo33, Cidec, Kcmf1, Tmem33, Rer1, Slc25a16, Trip4,
Guk1, Taf13, Ivns1abp, Mindy3, Saa4, Themis, Cidea, Ltbr, Ndufaf4, Nudt7, Tmem120a, Mup21, Becn1, Bzw1, Zfp993, Wwtr1, Hao1, Pik3c2a, Slc30a4, Timmdc1, Chpt1, Eif2s3y, Tmem243, BC030336, Ssr3,
Nbeal1, Eif3j2, Arl1, Rnf11, Bnip2, Mup12, Fbxw9, Ermp1, Vhl, Akr1c14, Kpna1, Cmpk1, Alas2, Zfand2a, Nipa2, Abhd13, Abcg2, Kpna2, C9, Slc35f5, Galnt1, Trub2, Ube2f, Cyp7b1, Sanbr,
Cyp2d9, Enpp2, Vmp1, Rrm2, Ostm1, Sdhaf1, Gins4, Nus1, Pon2, Megf9, Sdr9c7, Akirin1, Stk16, B230219D22Rik, Ten1, Hmbs, Rassf3, Pgp, Nat8, Uxs1, Dnase2b, Vma21, Dcaf10, Fitm1, Chuk,
Cyp2u1, Mup7, Ghitm, Lactb2, Slc9a6, Thap12, Ddx3y, Pdf, Mtch2, Sumo3, Prelid3b, Slc35a3, Emc8, Smim14, Twf1, Uck1, Ccne1, Fabp4, Mtmr6, Oxr1, Acsm3, Hsd17b12, Ak6, Katnbl1, Ube2q2,
Dnajc10, Mtnr1a, Itpa, Mup1, Nat8f5, Shld2, Rras2, Aatk, Mup-ps19, Tm9sf3, Tmem167, Timm23, Ell2, Bet1, Pdhx, Tmem106b, Selenot, Slc10a2, Vps37a, Nek6, Slc30a9, Stimate, Atp6v1c1, Elovl3, Etfbkmt,
Ppp1r2, Mup11, P2rx4, Rarres1, Etnk1, Gm10053, Snx7, Ube2g2, Ccng1, Cab39, Smim12, Ginm1, Mtfr1, Rexo2, Fbxo4, Dpy19l1, Spryd7, Acsl4, Gstp1, Insig2, Omd, Atg4a, Nudcd2, Serp1, Bpnt2,
Ube2k, Fam174a, Gsta1, Mup20, Arl6ip1, Polb, Jagn1, Kdm5d, Zfp979, Pals2, Slc25a33, Tpmt, Ccdc122, Msantd4, Gas2, Phospho2, Ubxn2a, Dbf4, Cep43, Ociad2, Mup-ps7, Crk, Mdfic, Eif4g2, BC031181,
Clstn3, 2810047C21Rik1, Tank, Zfand4, 1600012H06Rik, Tcta, Arl4a, Lias, Cln5, Tcaim, Cyp2c55, Cisd2, Chmp3, Vkorc1l1, Pithd1, Mlx, Ccdc25, Armc1, Pex11b, Gskip, Dnaja3, Tdo2, Bpnt1, Amd1, Esrra,
Pex3, Pcnp, Ythdc2, Dnajc3, Tsc22d1, Rab18, Lin54, Pnpla7, Strap, Coq2, Tmem19, Uty, Cela1, Tmed2, 1700066M21Rik, Rab5if, Gm4956, Cdc34, Serpina12, Cyp3a11, Lin7c, Snx10, Abhd5, Fkbp11, Pole3
